MGS1180 Murine age10d heart miR 1 2 KO v WT GSE7333
Mus musculus, Enrichr library SysMyo Muscle Gene Sets

Study: GSE7333
Set type: genes differentially expressed in disease samples or models against controls
Resource: http://sys-myo.rhcloud.com/

Down-regulated or lower (51):
Gnl3, Spast, Ckmt2, Fbxw7, Arhgap20, Abcb4, Armcx4, Csrp3, Kcnd2, Asb14, Limch1, Yipf7, Ero1a, Pdlim1, Klhl40, Dars1, Lrrc3b, Lpin1, Slc16a6, Pacsin3, Pola1, Grm1, Mybpc2, Trmt5, Adam19,
Art1, Mefv, Apon, Coq10a, Ackr3, Myl12a, Nampt, Twf2, Dusp18, Tppp3, Trim54, Kif1b, Ppp1r3c, Lmod2, Corin, Acss1, Serpinb6b, Zswim6, Pfn2, Hamp, Nppb, Hhatl, Asb15, Slc7a1, Bcap29,
Acyp2
